Almonertinib (hydrochloride)_SHP-77
Homo sapiens, Harmonizome dataset Tahoe Therapeutics Tahoe 100M Perturbation Atlas

Almonertinib (hydrochloride) perturbation in SHP-77 cell line (Tahoe Therapeutics)

Set type: drug perturbation
Association: gene-drug perturbation associations by differential expression of gene following drug perturbation
Measurement: gene expression by RNA-seq

Increased expression (100):
PDE10A PTMA TOP2A CENPF PEG10 TENM1 SLC7A2 CALCA FTL PCSK1 MT2A ENO1 SASH1 VGF PDE4B SMOC1 TXNRD1 SINHCAF PRKDC HSP90AA1 MKI67 RPS3 HSP90AB1 NIPSNAP2 NALF1
PCM1 NUCKS1 ROBO1 HNRNPA2B1 AOPEP PCCA SYT1 RPS6 SMC1A PABPC1 SNAP25 RTN4 CCDC88A MIS18BP1 RAD21 PITPNM2 TCF7L2 MATR3 RIT2 RPS21 STMN1 CALM2 CPE PEX5L ARB2A
CKAP5 IRS2 GAPDH ZNF292 HSPD1 FGF14 NCOR1 PGK1 XPO1 HNRNPU NAMPT ARL6IP1 RPS8 RPLP1 S100A9 MTMR7 ASCL1 EIF4A1 SYNE2 RPS19 SET RPL8 RPS12 NFIA SLC35F4
REV3L GRIK1 TUBB IFI6 RPL26 PRRC2C SLC36A4 CBX3 DPYSL3 NOVA1 SF3B2 IGF1R DGKB STAT1 MACF1 HNRNPA1 KIF5B FCHSD2 RPL7 BCAS3 ARHGAP26 KCND2 SMC4 SPIDR TUBA1B

Decreased expression (100):
GPC6, ADARB2, NRG1, GBE1, RORA, MCL1, CAMK1D, MCTP1, HSP90B1, NDRG1, ERRFI1, GRB10, ZSWIM6, KLHL29, HOMER1, SGIP1, KIF26B, BACE2, SNTG1, TSHZ2, EYA2, DOCK5, DTNA, SDK1, IGFBP5,
ESRRG, HIVEP2, RABGEF1, STC1, ANKRD36C, ST18, KCNMB3, ASPH, APP, FAM13A, CACNA1A, SETX, PTCHD4, NELL1, CDK13, EXT1, INTS6, LINGO2, DENND4A, STXBP5, TOP1, EFNA5, HM13, P4HB, EGLN3,
PITPNC1, ARIH1, ZFHX3, SCFD1, AKAP13, NANOS1, MYT1L, SLC38A2, PAEP, ARFGEF3, EPHA6, DGKD, SLC4A7, LSAMP, SP100, SKI, SEC31A, NBEA, HSPH1, SMYD3, EGFR, KCNJ6, LRFN2, GPATCH2L, DNAJC3,
ACTG1, NAV2, TBC1D22A, EGR1, PALLD, TTC19, ERO1B, RGS17, GOLGA3, PLOD2, BNIP3L, ADARB1, IQSEC1, WLS, ATF6, GOLGB1, EIF2AK3, STAT3, TAS2R14, FERMT2, RIMS2, GMDS, SLC7A11, AP3B2, PTPRS
